Set: AXL
Species: Homo sapiens
Database: Harmonizome dataset CM4AI KOLF21J CRISPRi Gene Perturbation Atlas
Description: AXL receptor tyrosine kinase. The protein encoded by this gene is a member of the Tyro3-Axl-Mer (TAM) receptor tyrosine kinase subfamily. The encoded protein possesses an extracellular domain which is composed of two immunoglobulin-like motifs at the N-terminal, followed by two fibronectin type-III motifs. It transduces signals from the extracellular matrix into the cytoplasm by binding to the vitamin K-dependent protein growth arrest-specific 6 (Gas6). This gene may be involved in several cellular functions including growth, migration, aggregation and anti-inflammation in multiple cell types. Alternative splicing results in multiple transcript variants of this gene. [provided by RefSeq, Jul 2013] (NCBI Entrez Gene Database, 558)
Set type: gene perturbation
Association: gene-gene perturbation associations by differential expression of gene A following perturbation of gene B
Measurement: gene expression by RNA-seq

Increased expression (222):
GPR4, PCDHB1, CILP, SOX14, CCNB3, OR10A2, SH2D6, TKTL1, FFAR4, NDST4, NANOS3, NDRG1, SBK3, GPR75, CEMP1, FGD2, CD14, CELF6, SPINK7, UCP3, SCNN1G, SLC30A4, OR5V1, MISP, CRYGA,
RTP3, ZNF804B, HRG, NRSN1, CD226, EIF1, S100A7, NEU4, C19orf67, TNFAIP6, TRPV3, CSNK2A2IP, UMODL1, CELA1, COPZ2, ZC3H11B, HNF4A, REELD1, HTD2, GBP4, OPRM1, PNLIPRP3, RD3, GC, OR52E4,
ARL14EPL, DEPP1, PLAAT4, NOTCH2NLB, PRRT1B, CIMAP1D, SMIM35, CLEC20A, CFAP276, DYNLT4, CABCOCO1, GATA3, DLK1, SAMD11, DSG1, CLEC3A, NXPE1, IRF5, PCDHB11, FPR1, RAET1E, TAS2R9, LIX1, CBLN3, GTSF1,
PCK1, S100G, PRR4, KCNAB3, SIM2, OR2AT4, CATSPER3, NRN1, KCNK9, BAHCC1, NUPR1, FZD1, IFITM5, C5AR2, COX7B2, TAT, AMER2, IL19, KISS1, PPP1R14C, PCDHGA2, HUS1B, ZSCAN4, EDN2, EDN3,
VAX2, KLHL6, GP1BB, KLF2, HAVCR1, C10orf120, ZNF474, DHRS7C, THBD, FAM135B, AMDHD1, PPP1R3G, NR5A1, GPR142, TEX29, RIIAD1, TAS2R46, CDCP2, ART1, ITGAD, CRHBP, RPL7A, SPHKAP, KLK6, FSHR,
PTPN20, RHAG, SLC17A8, TPPP2, SYTL4, ST18, TGM3, C10orf90, PXDN, TUBA1B, ARL4D, KCTD14, DPM2, ERO1B, ERH, C1orf216, PFKFB3, RDH12, MYH3, PTPN12, SEPHS1, RPL29, RPL13A, PDE5A, BEX3,
LCK, RTN2, THSD4, ODC1, SLC25A15, JPH2, GYPE, ERFE, TMEM225B, GALT, FDXR, SLC1A2, PPP1R13L, TNNI1, KRT17, PCSK1, RNF187, PNPLA7, EDNRA, EIF3A, PIP4P2, CDH2, LDHA, CFAP20, PJA2,
HCRTR1, HSP90AB1, CUL3, ARPC3, COL17A1, MRPL22, TP53I13, RAB26, CFAP65, ATAD2B, HMGXB4, SRPRB, TMEM132A, SEMA6B, NCS1, MAGOH, FSTL3, RPL23A, TNS3, EIF4G1, ST8SIA2, FDFT1, MDC1, CKS1B, RPS25,
LRRFIP1, ZNF791, ARF1, RPSA, GGPS1, MTX2, MVK, TAF1D, MARCHF8, H3C4, APBB3, CHGA, SCYL1, SIGIRR, ZNF888, PSMD6, ENTPD4, CD72, XYLT1, TRIT1, CDNF, WDR1

Decreased expression (100):
- CCDC170 (coiled-coil domain containing 170)
- LGR6 (leucine rich repeat containing G protein-coupled receptor 6)
- SEC63 (SEC63 protein translocation regulator)
- SNTN (sentan, cilia apical structure protein)
- SLC39A4 (solute carrier family 39 member 4)
- WFDC8 (WAP four-disulfide core domain 8)
- SLC32A1 (solute carrier family 32 member 1)
- SLC7A9 (solute carrier family 7 member 9)
- C8orf74 (chromosome 8 open reading frame 74)
- GH2 (growth hormone 2)
- TUBA8 (tubulin alpha 8)
- PRAP1 (proline rich acidic protein 1)
- LRRC32 (leucine rich repeat containing 32)
- HIGD1C (HIG1 hypoxia inducible domain family member 1C)
- NKPD1 (NTPase KAP family P-loop domain containing 1)
- ANXA8 (annexin A8)
- AGTR1 (angiotensin II receptor type 1)
- SIX1 (SIX homeobox 1)
- OTOF (otoferlin)
- CLDN14 (claudin 14)
- OTOS (otospiralin)
- SPATS1 (spermatogenesis associated serine rich 1)
- ADAP1 (ArfGAP with dual PH domains 1)
- TAF9B (TATA-box binding protein associated factor 9b)
- NHLRC1 (NHL repeat containing E3 ubiquitin protein ligase 1)
- CBLIF (cobalamin binding intrinsic factor)
- LOC124900192 (uncharacterized LOC124900192)
- OR2A7 (olfactory receptor family 2 subfamily A member 7)
- PLVAP (plasmalemma vesicle associated protein)
- MUC12 (mucin 12, cell surface associated)
- AXL (AXL receptor tyrosine kinase)
- SF1 (splicing factor 1)
- PRR14L (proline rich 14 like)
- IREB2 (iron responsive element binding protein 2)
- DPM1 (dolichyl-phosphate mannosyltransferase subunit 1, catalytic)
- STYK1 (STY kinase 1)
- SYT4 (synaptotagmin 4)
- CDH9 (cadherin 9)
- KLK13 (kallikrein related peptidase 13)
- TBC1D9B (TBC1 domain family member 9B)
- MKX (mohawk homeobox)
- FGFR3 (fibroblast growth factor receptor 3)
- PIR (pirin)
- GABRG3 (gamma-aminobutyric acid type A receptor subunit gamma3)
- LCORL (ligand dependent nuclear receptor corepressor like)
- CDKN1C (cyclin dependent kinase inhibitor 1C)
- ZBTB3 (zinc finger and BTB domain containing 3)
- KCNC3 (potassium voltage-gated channel subfamily C member 3)
- TIMP3 (TIMP metallopeptidase inhibitor 3)
- VDAC1 (voltage dependent anion channel 1)
- YTHDF3 (YTH N6-methyladenosine RNA binding protein F3)
- CAPN6 (calpain 6)
- TNFRSF25 (TNF receptor superfamily member 25)
- CDCA7 (cell division cycle associated 7)
- SMO (smoothened, frizzled class receptor)
- YBX2 (Y-box binding protein 2)
- GNB4 (G protein subunit beta 4)
- TMEM200A (transmembrane protein 200A)
- CARD19 (caspase recruitment domain family member 19)
- ATP5MK (ATP synthase membrane subunit k)
- BEST2 (bestrophin 2)
- SKIC8 (SKI8 subunit of superkiller complex)
- CLPX (caseinolytic mitochondrial matrix peptidase chaperone subunit X)
- RNF227 (ring finger protein 227)
- KIF1C-AS1 (KIF1C antisense RNA 1)
- TMIE (transmembrane inner ear)
- ANTXR2 (ANTXR cell adhesion molecule 2)
- MARCHF4 (membrane associated ring-CH-type finger 4)
- VCL (vinculin)
- CRYBA4 (crystallin beta A4)
- ANXA9 (annexin A9)
- NNAT (neuronatin)
- BAZ1B (bromodomain adjacent to zinc finger domain 1B)
- LRRC3 (leucine rich repeat containing 3)
- SERINC5 (serine incorporator 5)
- SLC33A1 (solute carrier family 33 member 1)
- SF3B3 (splicing factor 3b subunit 3)
- SLC4A4 (solute carrier family 4 member 4)
- RHOXF2 (Rhox homeobox family member 2)
- TMEM236 (transmembrane protein 236)
- TTC22 (tetratricopeptide repeat domain 22)
- ANGPTL7 (angiopoietin like 7)
- EXT2 (exostosin glycosyltransferase 2)
- REV1 (REV1 DNA directed polymerase)
- DNASE1L1 (deoxyribonuclease 1 like 1)
- JAZF1 (JAZF zinc finger 1)
- RBM11 (RNA binding motif protein 11)
- ARHGAP39 (Rho GTPase activating protein 39)
- TRIM21 (tripartite motif containing 21)
- TBC1D14 (TBC1 domain family member 14)
- ANKRD34B (ankyrin repeat domain 34B)
- KIF5C (kinesin family member 5C)
- ZNF33A (zinc finger protein 33A)
- IPO7 (importin 7)
- SIL1 (SIL1 nucleotide exchange factor)
- CMC2 (C-X9-C motif containing 2)
- CPNE2 (copine 2)
- DAP (death associated protein)
- TEAD1 (TEA domain transcription factor 1)
- DAZL (deleted in azoospermia like)
